Organism: Homo sapiens
Source: Enrichr library LINCS L1000 Chem Pert
Set type: genes differentially expressed after treatment with a drug or compound
Resource: https://clue.io/

Up-regulated or higher (42):
- ABCG1 (ATP binding cassette subfamily G member 1)
- DKK3 (dickkopf Wnt signaling pathway inhibitor 3)
- HSPB8 (heat shock protein family B (small) member 8)
- EPCAM (epithelial cell adhesion molecule)
- ME1 (malic enzyme 1)
- SRSF6 (serine and arginine rich splicing factor 6)
- THBS1 (thrombospondin 1)
- COL13A1 (collagen type XIII alpha 1 chain)
- HDGFL3 (HDGF like 3)
- ID1 (inhibitor of DNA binding 1)
- LXN (latexin)
- GSDME (gasdermin E)
- PCOLCE2 (procollagen C-endopeptidase enhancer 2)
- AMDHD2 (amidohydrolase domain containing 2)
- MTCL1 (microtubule crosslinking factor 1)
- DYRK3 (dual specificity tyrosine phosphorylation regulated kinase 3)
- AKAP12 (A-kinase anchoring protein 12)
- LTBP1 (latent transforming growth factor beta binding protein 1)
- PAWR (pro-apoptotic WT1 regulator)
- FOSL1 (FOS like 1, AP-1 transcription factor subunit)
- SLC7A11 (solute carrier family 7 member 11)
- UST (uronyl 2-sulfotransferase)
- IGF2BP3 (insulin like growth factor 2 mRNA binding protein 3)
- DCLK1 (doublecortin like kinase 1)
- DKK1 (dickkopf Wnt signaling pathway inhibitor 1)
- EFEMP1 (EGF-like fibulin extracellular matrix protein 1)
- PODXL (podocalyxin like)
- NTS (neurotensin)
- NAP1L3 (nucleosome assembly protein 1 like 3)
- BAG2 (BAG cochaperone 2)
- MFAP5 (microfibril associated protein 5)
- PLK1 (polo like kinase 1)
- RPS11 (ribosomal protein S11)
- PIR (pirin)
- SRPX (sushi repeat containing protein X-linked)
- TSPYL5 (TSPY like 5)
- NMRK1 (nicotinamide riboside kinase 1)
- CRIM1 (cysteine rich transmembrane BMP regulator 1)
- CDC42 (cell division cycle 42)
- PSPH (phosphoserine phosphatase)
- ANXA3 (annexin A3)
- CHRDL1 (chordin like 1)

Down-regulated or lower (49):
- ACAT1 (acetyl-CoA acetyltransferase 1)
- AKR7A2 (aldo-keto reductase family 7 member A2)
- AKR7A3 (aldo-keto reductase family 7 member A3)
- APP (amyloid beta precursor protein)
- AQP1 (aquaporin 1 (Colton blood group))
- AREG (amphiregulin)
- CA12 (carbonic anhydrase 12)
- CADM1 (cell adhesion molecule 1)
- CAMK2N1 (calcium/calmodulin dependent protein kinase II inhibitor 1)
- CCL20 (C-C motif chemokine ligand 20)
- CCNE2 (cyclin E2)
- CD93 (CD93 molecule)
- CDK1 (cyclin dependent kinase 1)
- CEP57 (centrosomal protein 57)
- CX3CL1 (C-X3-C motif chemokine ligand 1)
- CX3CR1 (C-X3-C motif chemokine receptor 1)
- CXCL10 (C-X-C motif chemokine ligand 10)
- CXCL11 (C-X-C motif chemokine ligand 11)
- CXCL12 (C-X-C motif chemokine ligand 12)
- DTL (denticleless E3 ubiquitin protein ligase adapter)
- ELAVL1 (ELAV like RNA binding protein 1)
- FIS1 (fission, mitochondrial 1)
- G0S2 (G0/G1 switch 2)
- GATM (glycine amidinotransferase)
- HBB (hemoglobin subunit beta)
- HILPDA (hypoxia inducible lipid droplet associated)
- HPGD (15-hydroxyprostaglandin dehydrogenase)
- HSPA6 (heat shock protein family A (Hsp70) member 6)
- IPO13 (importin 13)
- KRT23 (keratin 23)
- KRT6B (keratin 6B)
- MAL (mal, T cell differentiation protein (MAL blood group))
- MMP7 (matrix metallopeptidase 7)
- RGS2 (regulator of G protein signaling 2)
- RHOB (ras homolog family member B)
- RRM2 (ribonucleotide reductase regulatory subunit M2)
- SLC16A3 (solute carrier family 16 member 3)
- SPARC (secreted protein acidic and cysteine rich)
- SPINK1 (serine peptidase inhibitor Kazal type 1)
- TCN1 (transcobalamin 1)
- TMEM176A (transmembrane protein 176A)
- TMEM176B (transmembrane protein 176B)
- TMEM45A (transmembrane protein 45A)
- TOMM70 (translocase of outer mitochondrial membrane 70)
- TOP2A (DNA topoisomerase II alpha)
- TTC39A (tetratricopeptide repeat domain 39A)
- UBE2A (ubiquitin conjugating enzyme E2 A)
- VCAM1 (vascular cell adhesion molecule 1)
- VCAN (versican)

Set: LJP009 HT29 24H-ON-01910-3.33
